Gene list: Finasteride-25 mg/kg in Corn Oil-Rat-Liver-5d
Species: Rattus norvegicus
Database: Enrichr library DrugMatrix
Set type: genes differentially expressed in rat or human cells and tissues after a compound
Resource: https://ntp.niehs.nih.gov/drugmatrix/

Up-regulated or higher (332):
A2m Aadat Abcb11 Abhd14b Abhd2 Acaa1b Acads Acat1 Acox2 Acsl4 Adhfe1 Adtrp Aifm1 Ak3 Akr1a1 Akr7a3 Alas2 Alb Aldh6a1 Amacr Ammecr1l Anapc2 Anapc5 Anp32a Aox1
Ap2b1 Ap2m1 Apcs Apoa2 Apoe Arg1 Arhgef7 As3mt Asgr1 Asgr2 Asic3 Atp5f1d Atp5mc3 Atp5pb Atp6v0b B3GNT1 Bcap31 Bcas2 Bckdhb Bet1 Bmp1 Bri3 Bsg C13h1orf115 C1qbp
C2 C3 C4bpa C5h1orf50 C8b C9 Ca3 Calm3 Ccng1 Ccs Cdc42 Cdc50a Cdh1 Cdo1 Cebpa Cela1 Cfi Cnppd1 Comt Cope Cops9 Cox7a2l Cp Cpt1a Creg1
Crym Cstb Cyb5a Cyp1a2 Cyp2a2 Cyp2c11 Cyp2c6 Dao Dcxr Decr1 Dmgdh Dpys Dusp7 Ece1 Echs1 Eef2 Ei24 Eif4ebp1 Emc3 Enpp2 Ethe1 F10 Fabp1 Fabp7 Fahd2a
Fgb Fkbp1a Fmo1 Fndc3a Foxn3 Ftcd G0s2 Gabrr3 Gamt Gbe1 Gc Gchfr Gckr Gdi2 Ghdc Gk Glyatl2 Gne Gnmt Golga7 Gpbp1 Grhpr Grpel1 Gsta2 Gstm1
Gtf2h5 Hacl1 Hadh Hao2 Herpud1 Hnrnpm Hoga1 Hsd17b10 Hsd17b2 HSD3B Hsd3b7 Hspb3 Ibsp Immt Itih3 Itih4 Itm2c Ivd Jade1 Kat2b Katnbl1 Kcna2 Kdelr1 Klkb1 Kynu
Lage3 Lamp2 Lamtor2 Laptm4b Lcat Ldhal1 LOC679725 LOC685548 Lsr Luc7l2 Maf Maf1 Mapk14 Masp2 Mat1a Mbl1 Mgat1 Mgat4b Mif Mpc1 Mpst Mrpl16 Mrpl17 Mrpl43 Mrpl53
Mrps16 Mrps30 Mrps7 Mst1 Mtarc2 Ndufa5 Ndufb11 Ndufb5 Ndufb7 Ndufb8 Ndufs2 Ndufs7 Ndufv2 Net1 Nfe2l2 Ninj1 Nipsnap1 Nipsnap3a Nit2 Nme2 Npm1 Nradd Nrbp2 Nrep Nudt16l1
Nudt21 Nupr1 Oaf Orm1 Os9 Osgin1 Otc P4hb Pabir1 Pacc1 Park7 Pbld1 Pcbp1 Pcyt2 Pdia3 Pemt Perp Pex19 Pfdn1 Pfkfb1 Pgap6 Pgrmc1 Plau Plbd2 Plg
Pnrc2 Pole4 Pon1 Ppp1ca Ppp3cb Prdx1 Prdx4 Prg2 Prkag1 Proc Psma4 Psmb7 Psmc1 Psmd4 Psmd6 Psme2 Ptgr1 Puf60 Rab29 Rai14 Rbbp7 Rbis Retsat Rhoa Rnase4
Rnasek Rnd2 Rnf10 Rnf128 Rnls Rpl10 Rpl18 Rpl23 Rpl39 Rps10 Rps19 Rps20 Rpsa Rrp7a S100a9 Scp2 Sdc2 Sec11a Selenbp1 Selenow Sephs2 Serpina3m Shmt2 Slc10a1 Slc22a1
Slc25a30 Slc27a2 Slc2a2 Slc37a4 Slc38a3 Slco2b1 Smad5 Smim14 Smpd1 Socs2 Sod1 Sod2 Sparc Spon2 Srrm2 Stard10 Stradb Sub1 Sult1b1 SULT1C1 Sult1e1 Thap3 Timm13 Timm23 Timm8a1
Tln2 Tmbim6 Tmem183a Tmem205 Tmem256 Tnfaip1 Tomm22 Tpt1 Tram1 Trap1 Tspan12 Tube1 Ube2b Ubqln1 Upb1 Uqcrc2 Vegfa Vps29 Vps33b Vps51 Vtn Washc3 Wdr11 Wfdc2 Xirp1
Xylb Yipf5 Ypel3 Zfand6 Zfp36l1 Zfp598 Zfyve21

Down-regulated or lower (268):
Abcb6, Abcc6, Abi1, Acaa2, Acadl, Acadm, Acadvl, Acly, Acox1, Acss2, Acta2, Adamts1, Adamtsl4, Adh1c, Adipor2, Adora3, Agpat2, Agxt2, Ahcy, Akr1c14, Akr1d1, Aldh3a2, Anpep, Apoc1, Arl6ip5,
Tat, Atp1b1, Atp5f1c, Avpr1a, Azgp1, Baat, Babam2, Bach1, Bmal1, Btg2, Bzw1, C17h6orf62-ps1, C18h18orf32, C1qa, C1qc, C5l1, Cavin3, Cbs, Ccdc47, Ccl6, Cd302, Cdv3l1, CES5, Chpt1, Cisd1,
Cisd3, Clk4, Clpx, Cmbl, Cmc1, Copz1, Cox5a, Cox7b, Cpb2, Cpn1, Crem, Crot, Csrp1, Ctsh, Ctss, Cxcl12, Cycs, Cyp2c22, Cyp2e1, Cyp3a18, Cyp7a1, Dab2ip, Dapk1, Depp1, Dhrs1,
Dnajc15, Uox, Dusp2, Dusp3, Dynlt3, Eef1b2, Ehhadh, Eif4a1, Eif4g2, Ephx1, Ephx2, Fads1, Fasn, Fbxw5, Fcna, Folr1, G3bp2, G6pc1, Gck, Gclc, Gjb1, Gldc, Glod5, Glul, Gnpnat1,
Gstt3, Haao, Hadhb, Hmga2, Hmgcr, Hnrnpk, Hp, Hrg, Hsd17b6, Hspa5, Hspa8, Hspb8, Hspe1, Icam1, Id2, Inhbe, Insig2, Isca2, Jagn1, Kdelr2, Pnp, Lactb2, Lamtor1, Ldha, LOC100125365,
LOC120101643, LOC302085, Lypla1, Mag, Map2k5, Med1, Mfsd2a, Mgat3, Mrfap1, Mrpl15, Mrpl28, Msmo1, Msrb2, Mtarc1, Mvd, Myh9, Napa, Ndufaf8, Nedd4, Nlgn2, Nomo1, Notch2, Nr1h4, Nsdhl, Nsun2,
Nudt7, Oas1k, Pah, Papolb, Pck1, Pdia4, Pdia5, Pecr, Pet100, Pgk1, Phb2, Phlda3, Pitpnb, Plk2, Pmvk, Pnrc1, Popdc2, Ppa1, Ppie, Ppp1r3c, Ppp2ca, Ppp4r3a, Prodh2, Prph, Psma5,
Psmb3, Psmb4, Psmc2, Psmd11, Psmd13, Psme1, Psme4, Pts, Pttg1ip, Pxmp2, Qprt, Rab11a, Ran, RGD1309362, RGD1561181, RGD1565157, Rpl12, Rpl32, Rpl35a, Rpl6, Rps11, Rps15, Rps17, Rps3a, Rps6,
Rps8, Rsl1d1, RT1-Da, Rtcb, Samm50, Sar1b, Sc5d, Sdf2l1, Sdhd, Sec63, Selenof, Selenop, Serf2, Serp1, Serpina3n, Serpind1, Serping1, Serpini2, Slc16a1, Slc22a18, Slc22a7, Slc25a25, Slc34a2, Slco1a1, Slpi,
Son, Spcs3, Sptbn1, Sqor, Srd5a1, Srsf5, Ssx2ip, St3gal6, Stac3, Stat2, Stt3b, Sult1a1, Sult2a1, Sumo3, Tars1, Tbce, Tcp1, Tent2, Tfrc, Tgm2, Timm10, Tmed7, Tmed9, Tmem14c, Tmem97,
Tnf, Tnfsf12, Tprg1l, Tpst2, Tsc22d1, Tsc22d3, Tsku, Tst, Tubb4b, Ube2l6, Ugt2b15, Uqcrh, Urah, Uso1, Usp47, Vkorc1, Yipf1, Zfp354a
